Gene list: PBX3
Organism: Homo sapiens
Source: Harmonizome dataset CM4AI KOLF21J CRISPRi Gene Perturbation Atlas
Set type: gene perturbation
Association: gene-gene perturbation associations by differential expression of gene A following perturbation of gene B
Measurement: gene expression by RNA-seq
pre-B-cell leukemia homeobox 3.  (NCBI Entrez Gene Database, 5090)

Increased expression (235):
PTPRQ, LILRA6, SLC6A4, NPAP1, FBXL8, CYP2E1, HCRTR1, TMEM244, GPR151, RIMBP2, CCNB3, HRH1, GJA5, ATP13A4, ELAVL4, PVRIG, DNMT3L, ST8SIA3, ZNF99, SLC22A10, ANGPT2, PIGC, SMOC1, ATG12, HADHB,
MAGED4, PNOC, GPR101, KRT72, BMP3, PTGS1, C2orf78, ERAP2, FGF7, CCDC83, FAM229A, CELA1, HSD3B7, OLIG3, FOLR3, ADH1B, CIITA, FBLN7, REN, ADGB, C9orf152, ARPP21, WFDC11, PCDHB13, LOC124906892,
CLDN12, PLN, DUSP8, STMN4, SPRR2B, PKD2L1, TMPRSS4, TEDDM1, TTR, DOK2, GIPC3, ERVW-1, OR2I1, SPEGNB, THSD8, NOTCH2NLB, LOC124903372, ACP7, H2BC3, ERFE, PMIS2, RAB6D, KCND3, GATA4, C1QL2,
TLR6, IL6, ING4, NPIPB9, IDO2, CALCA, GAPDHS, THPO, FAM43B, C1QTNF9, CDKN2A, PRDM6, MS4A5, MOV10L1, PXDC1, NPIPB8, FGFBP2, IL1R1, VCX3A, SAA1, CELA2A, TNFRSF14, ALDH3A1, PHOX2A, EFCAB3,
QNG1, CYSLTR1, CDHR4, SLC32A1, WFDC9, TDRD10, CEBPA, OR56A3, UBXN10, GFI1B, CSF1R, CST7, FLRT3, CH25H, HAMP, RAD21L1, NOG, TPSB2, NIPAL4, KIAA1210, RBM24, FBXO47, TF, PCDHA12, FAM135B,
HLA-DQA1, PTPN22, ANKRD55, DLX2, LRRK2, CDH10, CGB2, INSM1, OR2F1, ISL1, NT5C1B, SLC22A24, PDZRN4, TEAD1, NEUROD1, TTC24, RGR, ACKR2, FKBP1C, TMIGD2, DKK1, ETV3L, TOPAZ1, SMPD1, DDX4,
FADS6, CHRDL2, TNMD, KCNH3, OR52N2, ZNF835, CETP, C22orf31, CHRM4, SMYD1, OPALIN, MEIS1, RASA4, TIGIT, CD8B, FAIM2, SERPINB5, HLA-DMB, P2RX7, APOF, KRT10, KRT17, SLC40A1, FEZF2, NACA2,
ENPEP, PMPCB, ZBTB11, RBM46, INCA1, PLSCR1, MYB, MAP7D3, NETO2, MCCC2, COMMD4, CCR5AS, LGALS4, SUSD6, RPS3, ITM2B, GRAMD1B, CYB5D1, MEMO1, SCN7A, EGFL7, ASB8, SND1, AGK, SEC24B,
NDUFB11, PTGFRN, FAM76A, AADAT, EXOSC9, JOSD1, TRIM25, CASP6, PSMC1, HSPD1, FNDC4, GNA14, SLBP, WBP2, SKIC3, CXCL3, SHANK2, FAM13A, ATP9B, BDNF, ZC3HC1, CLCN3, C1orf198, DDX41, CYFIP2,
CNIH2, ZNF580, ARHGEF9, ZNF24, SNTB1, RPF2, ERLIN2, MXD4, RUSC2, MMS19

Decreased expression (106):
- VSTM5 (V-set and transmembrane domain containing 5)
- ZNF527 (zinc finger protein 527)
- SALL1 (spalt like transcription factor 1)
- OGFOD1 (2-oxoglutarate and iron dependent oxygenase domain containing 1)
- STOML2 (stomatin like 2)
- CREG1 (cellular repressor of E1A stimulated genes 1)
- PI15 (peptidase inhibitor 15)
- PBX3 (PBX homeobox 3)
- LIN28B (lin-28 RNA binding posttranscriptional regulator B)
- SAXO5 (stabilizer of axonemal microtubules 5)
- MMP26 (matrix metallopeptidase 26)
- ZNF845 (zinc finger protein 845)
- PSTPIP1 (proline-serine-threonine phosphatase interacting protein 1)
- LAMP3 (lysosome associated membrane protein 3)
- OXER1 (oxoeicosanoid receptor 1)
- MEIOB (meiosis specific with OB-fold)
- LECT2 (leukocyte cell derived chemotaxin 2)
- PRKCE (protein kinase C epsilon)
- SIM2 (SIM bHLH transcription factor 2)
- MSC (musculin)
- ADGRE3 (adhesion G protein-coupled receptor E3)
- ARHGAP36 (Rho GTPase activating protein 36)
- GRIN2C (glutamate ionotropic receptor NMDA type subunit 2C)
- NWD1 (NACHT and WD repeat domain containing 1)
- PNLDC1 (PARN like ribonuclease domain containing exonuclease 1)
- ADAMTS18 (ADAM metallopeptidase with thrombospondin type 1 motif 18)
- C1orf146 (chromosome 1 open reading frame 146)
- CCR6 (C-C motif chemokine receptor 6)
- KANK4 (KN motif and ankyrin repeat domains 4)
- CCDC78 (coiled-coil domain containing 78)
- ABCB5 (ATP binding cassette subfamily B member 5)
- CHRNA6 (cholinergic receptor nicotinic alpha 6 subunit)
- NLRC3 (NLR family CARD domain containing 3)
- H3C14 (H3 clustered histone 14)
- SPMIP3 (sperm microtubule inner protein 3)
- LY6G6D (lymphocyte antigen 6 family member G6D)
- IRX4 (iroquois homeobox 4)
- HLA-G (major histocompatibility complex, class I, G)
- NR1D1 (nuclear receptor subfamily 1 group D member 1)
- SLC12A1 (solute carrier family 12 member 1)
- SLC3A1 (solute carrier family 3 member 1)
- CCDC86 (coiled-coil domain containing 86)
- TMEM223 (transmembrane protein 223)
- ACSS1 (acyl-CoA synthetase short chain family member 1)
- WDR70 (WD repeat domain 70)
- LINGO1 (leucine rich repeat and Ig domain containing 1)
- METTL17 (methyltransferase like 17)
- PARD6A (par-6 family cell polarity regulator alpha)
- DLGAP1 (DLG associated protein 1)
- ANO6 (anoctamin 6)
- AP3B1 (adaptor related protein complex 3 subunit beta 1)
- ANO7 (anoctamin 7)
- TSHR (thyroid stimulating hormone receptor)
- RSPO2 (R-spondin 2)
- PTGES3L (prostaglandin E synthase 3 like)
- FICD (FIC domain protein adenylyltransferase)
- ZNF658 (zinc finger protein 658)
- TAF5 (TATA-box binding protein associated factor 5)
- C17orf58 (chromosome 17 open reading frame 58)
- UNKL (unk like zinc finger)
- MIMS1 (mitochondrial inner membrane structural 1)
- TTK (TTK protein kinase)
- ORAI1 (ORAI calcium release-activated calcium modulator 1)
- SWSAP1 (SWIM-type zinc finger 7 associated protein 1)
- BOD1L1 (biorientation of chromosomes in cell division 1 like 1)
- PLAAT1 (phospholipase A and acyltransferase 1)
- ITFG1 (integrin alpha FG-GAP repeat containing 1)
- DNAJC30 (DnaJ heat shock protein family (Hsp40) member C30)
- SLC35D4 (solute carrier family 35 member D4)
- UBXN6 (UBX domain protein 6)
- SURF1 (SURF1 cytochrome c oxidase assembly factor)
- C22orf23 (chromosome 22 open reading frame 23)
- TMEM185A (transmembrane protein 185A)
- SNX9 (sorting nexin 9)
- R3HDM2 (R3H domain containing 2)
- NIBAN1 (niban apoptosis regulator 1)
- CREB5 (cAMP responsive element binding protein 5)
- USP35 (ubiquitin specific peptidase 35)
- FBXO36 (F-box protein 36)
- WDR81 (WD repeat domain 81)
- FHIP2B (FHF complex subunit HOOK interacting protein 2B)
- MIDN (midnolin)
- FASTKD3 (FASTK mitochondrial RNA regulator 3)
- OSGEP (O-sialoglycoprotein endopeptidase)
- DOK5 (docking protein 5)
- CCDC7 (coiled-coil domain containing 7)
- BEND7 (BEN domain containing 7)
- SLC35B2 (solute carrier family 35 member B2)
- TMTC3 (transmembrane O-mannosyltransferase targeting cadherins 3)
- DMD (dystrophin)
- TNFRSF11B (TNF receptor superfamily member 11b)
- SLC16A6 (solute carrier family 16 member 6)
- RPAIN (RPA interacting protein)
- WDR3 (WD repeat domain 3)
- RAVER2 (ribonucleoprotein, PTB binding 2)
- GLMN (glomulin)
- CAV2 (caveolin 2)
- PIK3R4 (phosphoinositide-3-kinase regulatory subunit 4)
- HFE (homeostatic iron regulator)
- ITGB4 (integrin subunit beta 4)
- IL17RC (interleukin 17 receptor C)
- TCFL5 (transcription factor like 5)
- CALML4 (calmodulin like 4)
- UTP3 (UTP3 small subunit processome component)
- RGS5 (regulator of G protein signaling 5)
- METTL21A (methyltransferase 21A, HSPA lysine)
